Organism: Homo sapiens
Source: CM4AI KOLF21J CRISPRi Gene Perturbation Atlas, Harmonizome

Up-regulated genes (217):
C18orf63, ACKR2, AQP10, CYP4F8, CFB, OR51I2, TMT1A, EDN3, FCRL5, EVC2, SLC22A7, MYL7, PRSS21, PBOV1, TMEM176B, PTGS2, ABCC11, CCDC42, LRRC74B, OAS2, NT5C1A, PHOSPHO1, CRB1, GCNT3, LRP5,
CYP2E1, GPD1, FBXO47, MS4A4E, C16orf78, WFDC11, HSF4, FAM177B, ZNF804A, LRRC3C, NR0B1, TPSD1, KLHL35, MACROH2A2, PTGER2, RNF217, TBX20, GPR149, ASB12, CX3CR1, IMPG1, MAPK6, CAPS, ANKRD22, DBX2,
GCM1, FUT6, TBC1D3L, HSD3B2, ASB15, OR2I1, EVI2A, KNG1, TRAF5, CLXN, ACOT4, CIMAP1A, TMCO4, CHST5, EMILIN1, SP3, CHN1, CCDC198, IL40, ZC3H11D, DCBLD2, MT1B, SLC45A2, RNF222, ZNF654,
LPAR5, USP17L2, H2BK1, CES4A, ELANE, POMP, CEBPZOS, SAG, GOLGA6B, PCDHB1, SLC36A4, SDHB, SDR16C5, KCNE1, TAF1L, DLL4, PRSS37, RGPD4, FGL2, IHH, TYR, TRPV5, ATAD1, GLT6D1, HEPN1,
IZUMO1R, ZHX1, PRR4, TMSB15C, ZIM2, TAT, BCL7B, ZNF726, ADRB1, PLCH2, TPGS2, PPEF2, GOLGA6D, FSCN2, NTF4, MPZL3, VSTM1, FCRL2, RBM46, SLIT2, COA1, TOP2B, SSTR1, MYEOV, PSG9,
PWWP2A, ADCY9, TPPP3, PCDH12, DMRT1, ABCG5, TRIM50, TG, NUTM2B, THPO, CFAP65, SPRR1B, ZC2HC1B, GBP3, MNAT1, SIX2, MAP3K7CL, ANGPTL8, NRSN1, PDILT, CD1C, ACOT1, RNASE7, MIP, RNF17,
C13orf46, PRSS38, MCEE, IRS4, KLRK1, TMPRSS13, SIRT6, CLEC4E, SLC24A5, ASIC1, LAMB4, MTNR1B, SPATA31F1, HELT, ERVFRD-1, ZNF561, KCNMB1, CD4, BDKRB2, RHCG, LRRN4CL, TRIM60, SH3TC1, ZNRF4, SLC6A2,
KCNA1, DMRTB1, ADRB3, TSPAN8, CFHR4, CETP, OTUD6A, SLC2A5, SCPPPQ1, ALDH3B2, GZMM, PHOX2A, MAS1, ITIH6, NRN1, LRRC31, NXPE2, FAM237A, SEMA4F, HMGCLL1, PIGK, LAPTM4B, CDC42SE2, CIB3, BIN2,
SLC17A8, MATN2, CELA3A, TBX3, MAGEA12, NSMCE1, PRR22, MPL, KIAA0319L, KCNC2, ADGB, PHC3, CSF1R, CGB2, CXCR6, RTN4RL1, RNF224

Silenced gene: CSRP1
